# sulfadiazine-5098

Organism: Homo sapiens
Source: Harmonizome dataset CMAP Signatures of Differentially Expressed Genes for Small Molecules
Set type: small molecule perturbation
Association: gene-small molecule associations by differential expression of gene following small molecule perturbation
Measurement: gene expression by microarray

Increased expression (98):
- NPAS1 (neuronal PAS domain protein 1)
- ARTN (artemin)
- CD300A (CD300a molecule)
- PDE12 (phosphodiesterase 12)
- GSTA1 (glutathione S-transferase alpha 1)
- HUS1 (HUS1 checkpoint clamp component)
- NUP214 (nucleoporin 214)
- CSHL1 (chorionic somatomammotropin hormone like 1)
- PTGER1 (prostaglandin E receptor 1)
- GULP1 (GULP PTB domain containing engulfment adaptor 1)
- HRH2 (histamine receptor H2)
- MAP7D3 (MAP7 domain containing 3)
- NRG1 (neuregulin 1)
- ALDH6A1 (aldehyde dehydrogenase 6 family member A1)
- SPAG8 (sperm associated antigen 8)
- VIPR2 (vasoactive intestinal peptide receptor 2)
- CCKAR (cholecystokinin A receptor)
- RBM12B-AS1 (RBM12B antisense RNA 1)
- PPIAL4A (peptidylprolyl isomerase A like 4A)
- NPHS2 (NPHS2 stomatin family member, podocin)
- SRPK3 (SRSF protein kinase 3)
- ADAMTS8 (ADAM metallopeptidase with thrombospondin type 1 motif 8)
- KLHL22 (kelch like family member 22)
- C22orf46P (chromosome 22 open reading frame 46, pseudogene)
- RGS12 (regulator of G protein signaling 12)
- NRF1 (nuclear respiratory factor 1)
- KLHL11 (kelch like family member 11)
- PLAC4 (placenta associated 4)
- LRRTM2 (leucine rich repeat transmembrane neuronal 2)
- SOX2 (SRY-box transcription factor 2)
- GFI1B (growth factor independent 1B transcriptional repressor)
- PTEN (phosphatase and tensin homolog)
- IGHA1 (immunoglobulin heavy constant alpha 1)
- CELA2A (chymotrypsin like elastase 2A)
- PTGDR2 (prostaglandin D2 receptor 2)
- CHRNA4 (cholinergic receptor nicotinic alpha 4 subunit)
- PCDHA5 (protocadherin alpha 5)
- GPC3 (glypican 3)
- TRMT9B (tRNA methyltransferase 9B (putative))
- FRMPD1 (FERM and PDZ domain containing 1)
- EMX1 (empty spiracles homeobox 1)
- SIX3 (SIX homeobox 3)
- H2AC16 (H2A clustered histone 16)
- PSG4 (pregnancy specific beta-1-glycoprotein 4)
- TTLL5 (tubulin tyrosine ligase like 5)
- TTYH1 (tweety family member 1)
- TSSK2 (testis specific serine kinase 2)
- GJD2 (gap junction protein delta 2)
- KLHL23 (kelch like family member 23)
- CD6 (CD6 molecule)
- LILRB3 (leukocyte immunoglobulin like receptor B3)
- HFE (homeostatic iron regulator)
- NOTCH4 (notch receptor 4)
- TOM1 (target of myb1 membrane trafficking protein)
- RIMS2 (regulating synaptic membrane exocytosis 2)
- SLC15A1 (solute carrier family 15 member 1)
- GASK1B (golgi associated kinase 1B)
- ONECUT2 (one cut homeobox 2)
- PLXDC1 (plexin domain containing 1)
- IL33R (interleukin 33 receptor)
- ZFP36L1 (ZFP36 like 1 zinc finger CCCH-type)
- PLEKHG6 (pleckstrin homology and RhoGEF domain containing G6)
- TRAF3IP2 (TRAF3 interacting protein 2)
- CADM3 (cell adhesion molecule 3)
- KCNJ13 (potassium inwardly rectifying channel subfamily J member 13)
- LEFTY2 (left-right determination factor 2)
- PLK4 (polo like kinase 4)
- COL11A2 (collagen type XI alpha 2 chain)
- FGFR2 (fibroblast growth factor receptor 2)
- SH3BP2 (SH3 domain binding protein 2)
- SLC16A6 (solute carrier family 16 member 6)
- EPHA3 (EPH receptor A3)
- CABP2 (calcium binding protein 2)
- PRO2964
- NEURL1 (neuralized E3 ubiquitin protein ligase 1)
- HNMT (histamine N-methyltransferase)
- NF1 (neurofibromin 1)
- ATP2A3 (ATPase sarcoplasmic/endoplasmic reticulum Ca2+ transporting 3)
- RBM12B (RNA binding motif protein 12B)
- MYBPC3 (myosin binding protein C3)
- SVIL (supervillin)
- CALML3 (calmodulin like 3)
- PRAF2 (PRA1 domain family member 2)
- PCDH11Y (protocadherin 11 Y-linked)
- PPP1R2C (PPP1R2 family member C)
- LAMB4 (laminin subunit beta 4)
- IGHM (immunoglobulin heavy constant mu)
- RUNX1 (RUNX family transcription factor 1)
- CSF1 (colony stimulating factor 1)
- BTF3P11 (basic transcription factor 3 pseudogene 11)
- KCNJ1 (potassium inwardly rectifying channel subfamily J member 1)
- MFAP3L (microfibril associated protein 3 like)
- DKKL1 (dickkopf like acrosomal protein 1)
- SPDEF (SAM pointed domain containing ETS transcription factor)
- GLB1L2 (galactosidase beta 1 like 2)
- IGLJ3 (immunoglobulin lambda joining 3)
- AFDN (afadin, adherens junction formation factor)
- CDH4 (cadherin 4)

Decreased expression (100):
- ABCA3 (ATP binding cassette subfamily A member 3)
- ADAMTS1 (ADAM metallopeptidase with thrombospondin type 1 motif 1)
- ANKFY1 (ankyrin repeat and FYVE domain containing 1)
- AP1G2 (adaptor related protein complex 1 subunit gamma 2)
- APOLD1 (apolipoprotein L domain containing 1)
- C1orf56 (chromosome 1 open reading frame 56)
- CAND2 (cullin associated and neddylation dissociated 2 (putative))
- CEMIP2 (cell migration inducing hyaluronidase 2)
- CHAC1 (ChaC glutathione specific gamma-glutamylcyclotransferase 1)
- CLK1 (CDC like kinase 1)
- CSRNP3 (cysteine and serine rich nuclear protein 3)
- CWF19L1 (CWF19 like cell cycle control factor 1)
- DDX31 (DEAD-box helicase 31)
- DENND2B (DENN domain containing 2B)
- DOLK (dolichol kinase)
- DTX4 (deltex E3 ubiquitin ligase 4)
- EGF (epidermal growth factor)
- ERF (ETS2 repressor factor)
- F3 (coagulation factor III, tissue factor)
- FAM50B (family with sequence similarity 50 member B)
- FBXL15 (F-box and leucine rich repeat protein 15)
- FBXL7 (F-box and leucine rich repeat protein 7)
- GID4 (GID complex subunit 4 homolog)
- GMEB1 (glucocorticoid modulatory element binding protein 1)
- GMPPA (GDP-mannose pyrophosphorylase A)
- GPS2 (G protein pathway suppressor 2)
- GTF2I (general transcription factor IIi)
- H1-4 (H1.4 linker histone, cluster member)
- HDHD3 (haloacid dehalogenase like hydrolase domain containing 3)
- IFI6 (interferon alpha inducible protein 6)
- IFIT2 (interferon induced protein with tetratricopeptide repeats 2)
- IFNAR1 (interferon alpha and beta receptor subunit 1)
- IKZF5 (IKAROS family zinc finger 5)
- IL7R (interleukin 7 receptor)
- ISL1 (ISL LIM homeobox 1)
- JMJD4 (jumonji domain containing 4)
- KCTD20 (potassium channel tetramerization domain containing 20)
- KLF2 (KLF transcription factor 2)
- KPTN (kaptin, actin binding protein)
- LOC730101 (uncharacterized LOC730101)
- LZTS3 (leucine zipper tumor suppressor family member 3)
- MANBA (mannosidase beta)
- MCRS1 (microspherule protein 1)
- MFGE8 (milk fat globule EGF and factor V/VIII domain containing)
- MFHAS1 (multifunctional ROCO family signaling regulator 1)
- MOCS3 (molybdenum cofactor synthesis 3)
- MTERF4 (mitochondrial transcription termination factor 4)
- NDP (norrin cystine knot growth factor NDP)
- NHLRC2 (NHL repeat containing 2)
- NMRK1 (nicotinamide riboside kinase 1)
- NOD1 (nucleotide binding oligomerization domain containing 1)
- NR1H3 (nuclear receptor subfamily 1 group H member 3)
- OLFML3 (olfactomedin like 3)
- OR7E47P (olfactory receptor family 7 subfamily E member 47 pseudogene)
- PAK3 (p21 (RAC1) activated kinase 3)
- PARD6A (par-6 family cell polarity regulator alpha)
- PARP16 (poly(ADP-ribose) polymerase family member 16)
- PGPEP1 (pyroglutamyl-peptidase I)
- PHC1 (polyhomeotic homolog 1)
- PMCH (pro-melanin concentrating hormone)
- POLR1F (RNA polymerase I subunit F)
- PPP4R3B (protein phosphatase 4 regulatory subunit 3B)
- PPT2 (palmitoyl-protein thioesterase 2)
- PTGER2 (prostaglandin E receptor 2)
- RAB17 (RAB17, member RAS oncogene family)
- RARS1 (arginyl-tRNA synthetase 1)
- RMND1 (required for meiotic nuclear division 1 homolog)
- RP2 (RP2 activator of ARL3 GTPase)
- RPGR (retinitis pigmentosa GTPase regulator)
- RRAGB (Ras related GTP binding B)
- SCAMP5 (secretory carrier membrane protein 5)
- SCG5 (secretogranin V)
- SETD6 (SET domain containing 6, protein lysine methyltransferase)
- SHROOM2 (shroom family member 2)
- SLC22A4 (solute carrier family 22 member 4)
- SLC39A7 (solute carrier family 39 member 7)
- SLC75A1 (solute carrier family 75 member 1)
- SOBP (sine oculis binding protein homolog)
- STAG3L4 (STAG3 cohesin complex component like 4 (pseudogene))
- SUPT3H (SPT3 homolog, SAGA and STAGA complex component)
- TAF13 (TATA-box binding protein associated factor 13)
- TGDS (TDP-glucose 4,6-dehydratase)
- THAP10 (THAP domain containing 10)
- THBS3 (thrombospondin 3)
- TMCC2 (transmembrane and coiled-coil domain family 2)
- TMEM242 (transmembrane protein 242)
- TMEM268 (transmembrane protein 268)
- TRPS1 (transcriptional repressor GATA binding 1)
- TTLL7 (tubulin tyrosine ligase like 7)
- UBXN8 (UBX domain protein 8)
- UEVLD (UEV and lactate/malate dehyrogenase domains)
- USP5 (ubiquitin specific peptidase 5)
- VCPKMT (valosin containing protein lysine methyltransferase)
- WDR76 (WD repeat domain 76)
- ZBTB48 (zinc finger and BTB domain containing 48)
- ZNF177 (zinc finger protein 177)
- ZNF215 (zinc finger protein 215)
- ZNF227 (zinc finger protein 227)
- ZNF33B (zinc finger protein 33B)
- ZNF671 (zinc finger protein 671)
